# Carvedilol-20 mg/kg in Corn Oil-Rat-Heart-1d

Organism: Rattus norvegicus
Source: Enrichr library DrugMatrix
Set type: genes differentially expressed in rat or human cells and tissues after a compound
Resource: https://ntp.niehs.nih.gov/drugmatrix/

Up-regulated or higher (299):
Adra1b Chkb Pitpnb Rab11b Timm17a Vipr1 Tnf Psmd13 S100a1 Khk Sae1 Rtn2 Kcna2 Slc6a18 Sgta Cep85 Inhbe Cd36 Slc7a6 Baat Vps51 Tprg1l Cspg4 Acsl1 Tpt1
Naxe Ppp4r3a Cidea Icam2 Copz1 Prdx2 Bsg Hmga2 Psmb10 Mag Phlda3 Orm1 Med1 Hrg Tnni3 Penk Col5a1 Ubqln4 Cox6a2 Arf5 Gnb1 Trak2 Fth1 Ivd Itga7
Ibsp Alpk3 Slpi Coa5 Tfrc Rtn1 Echs1 Pnrc1 Rock2 Nr3c1 Mims1 Kmt2b Sars1 Mlycd Egln3 Plat Vps29 Scn4a Tln1 Mrps5 Pth2r Rpl6 Arl1 Phldb1 Dusp2
Glod5 Plcg1 Sh2b1 Adra2b Rpl10a Ppp1ca Myh9 Dpf1 Pbx2 Tacr1 Ltbp4 Phospho1 Dennd5a Banf1 Depp1 Bloc1s2 Dapk1 Asic3 Psmd3 Cryab Ezr Ppm1f Psme1 Serpini2 Slc38a2
Pkd2 Trappc2l Atp5mc1 Tgm2 Dlc1 Hspb6 Slc25a20 Prph Pfdn1 Daam1 R3hdm2 Fhl2 Uso1 Rps15 Folr1 Gfm1 Ppif Kcnk3 Gpx3 Akr1a1 Pmvk Ndufaf8 C18h18orf32 Ephx2 Txnip
Slc25a3 Pabir1 Ntmt1 Rangrf Npc2 Igfbp5 Atp5pb Ypel3 Samm50 Tmem82 Usp3 Rasl10b Suclg1 Maob Pecr Tle5 Ctdsp1 Higd2a Hsf1 Capn15 Prps1 Cox18 Mlip Arhgap8 Nptxr
Acta1 Casq1 Isyna1 Ccr5 Slc25a4 Mapk1 Ghdc Sh3bgr Rest Gldc Septin2 Ndufs7 Obscn Itgb1bp2 Pcsk6 Dars1 Rai14 Hopx Faap24 Desi2 Ccn2 Gda P4hb ARD1 Rps3a
Csrp3 Jun Jup Tpcn1 Gatad2b Manbal Bnip1 Miga2 Foxa3 Nlgn2 Pcmtd2 Htra1 Tmem141 Pcca Ddx1 Spink8 Tns1 Ldhb Popdc2 Fam111a Ak3 Adora3 Bri3 Anapc15 Rrad
Mtmr6 Ywhag Tmem50b Mrps24 Sec31a Pnp Galnt5 Gja1 Eif4g2 Ppp1r18 Hacd1 Puf60 Bcas2 Pfdn5 Sptbn1 Nedd4 Git2 Dsp Psmb3 Tuba1b Stau1 Isca2 Ptp4a3 Man2c1 G0s2
Serp1 Sycn Mcrip2 Psmd11 Pkp2 Crat Plec Nipsnap1 Psma1 Ndufb8 Mrpl9 Pgam1 Snapin Polr2c Slain2 Tnfrsf12a Taldo1 Pdk1 Acadvl Nfkb1 Popdc1 Psmb7 Tsc2 Dus1l Pip5k1c
Cavin3 S100b Maf1 Apoo Sms Arhgap21 Bach1 Rps17 Hal Bmal1 Adamts1 Tmpo Nrbp1 Hipk2 Fkbp1a Mmp2 RGD1561181 Rpl10 Abtb2 Pkdcc Lamtor1 Grm7 Pts Atp5mc2 Mbd3
Ptgis Chst10 Hspa5 Dmac1 Prpf6 Ankrd9 Hcfc1r1 Rapsn Slc4a3 Cox5a Psmc4 Map2k5 Idh3g Ppp1cc Gstp1 Tmem14c Pla2g5 Shank3 Gart Ppp2ca Clpp Pklr Gsta2 Tnfsf12

Down-regulated or lower (301):
Acaa2, Acadl, Acadm, Acat1, Acly, Acot13, Actn2, Adprhl1, Afg3l2, Agrn, Akap8, Akr1b1, Alas1, Aldh6a1, Alkbh3, Anapc5, Ankmy2, Ankrd10, Ankrd13c, Ap2m1, Arf4, Arl2bp, Arl6ip5, Arl8b, Asb8,
Atp1b1, Atp5f1a, Atp5f1c, Atp5mc3, Babam2, Bag3, Bfar, Bhlhe41, Brox, Btbd1, Bzw2, C17h6orf62-ps1, Calcoco1, Calm3, Casq2, Cav1, Cav3, Ccdc141, Ccdc47, Cd74, Cdc42, Cdc50a, Cdv3l1, Cept1, Chchd3,
Chmp5, Churc1, Ciao2b, Cipc, Ckap5, Ckm, Clpx, Commd9, Cops6, Cops9, Cox8b, Cpsf1, Cr1l, Ctbp1, Ctnnal1, Cul3, Cxxc5, Cyb5b, Cycs, Dab2ip, Dcn, Ddx6, Decr1, Dhrs11, Dlat,
Dnaja2, Dnpep, Dpagt1, Dusp7, Dynll1, Echdc2, Eif5b-ps1, Eln, Etfb, Fahd2a, Fam162a, Fem1b, Fh, Fhl1, Fitm2, Fkrp, Fmc1, Fundc1, Gadd45gip1, Gapvd1, Gbe1, Gclm, Glul, Gpc1, Grn,
Gspt1, Gstm5, Gtf2h5, Hadhb, Hbs1l, Hdip1, Herpud1, Hibadh, Hk1, Hmgn1, Hprt1, Hrc, Hspa8, Hspe1, Inpp5a, Irf7, Ivns1abp, Jade1, Jam2, Kcnt1, Kgd4, Klc1, Klf9, Klhl41, Lamtor2,
Larp4b, Ldb3, Ldhal1, Lmod2, LOC100125365, LOC685548, LOC686139, Lrpprc, Lrrc4b, Ltap1, Luc7l2, Mavs, Mdh1, Mdh2, Mfn2, Mgp, Mpc1, Mpnd, Mrpl16, Mrpl27, Mrpl41, Mrpl42, Mrpl43, Mrps12, Mrps23,
Mrps7, Mtarc2, Mtx2, Mxd4, Myadm, Mybpc3, Myl3, Mylk3, Mypn, Nap1l1, Ndufa3, Ndufa5, Ndufb10, Ndufb11, Ndufb5, Ndufb7, Ndufs6, Ndufv2, Nexn, Nfe2l2, Nfib, Nit2, Nme2, Nomo1, Nptn,
Nr1d2, Nrep, Pacc1, Palm2akap2, Papola, Park7, Pcbp1, Pde4dip, Pdia3, Pdk2, Pdlim3, Pdlim4, Pdp1, Pfkm, Pgap2, Pgap6, Phb2, Plpp3, Plpp7, Pmpca, Pnpla2, Pnpt1, Ppfibp1, Prkar1a, Prkd3,
Psenen, Psma4, Psma6, Psmc2, Ptgr2, Ptpn11, Pxmp2, Pyroxd2, Qki, Rbbp7, Rbm18, Retsat, Rhot1, Rnase4, Rnf10, Rnf130, Rpl12, Rpl23, Rpl32, Rps10, Rps11, Rps19, Rps20, Rps6, Rps8,
Rpsa, Rtl8a, Rxrg, S100a16, Sdcbp, Selenoh, Selenow, Serbp1, Sert1, Sesn1, Slc22a18, Slc4a1ap, Smad4, Smpd1, Snrpel1, Snw1, Sod1, Sod2, Son, Sorbs1, Sparc, Sparcl1, Spop, Srrm2, St3gal5,
Stard7, Stau2, Sub1, Swi5, Sypl1, Tardbp, Tbca, Tceal8, Tcf4, Tcp1, Tcp11l2, Timm8a1, Tm9sf2, Tmem256, Tmem38a, Tmem65, Tnni3k, Trappc13, Trappc2, Trim35, Tsc22d4, Tsen34, Tspan12, Tspan3, Ttn,
Ttyh3, Tubb4b, Txlnb, Txn1, Txndc12, Uba2, Ube2j2, Ubl3, Ubr5, Uqcrc2, Uqcrh, Vdac2, Vdac3, Vegfa, Vezf1, Wbp2, Wdr1, Wdr13, Wdr77, Wsb2, Ybx3, Ywhah, Zdhhc4, Zfand6, Zfp36l1,
Zfx
